Organism: Homo sapiens
Source: Harmonizome dataset CM4AI KOLF21J CRISPRi Gene Perturbation Atlas
Set type: gene perturbation
Association: gene-gene perturbation associations by differential expression of gene A following perturbation of gene B
Measurement: gene expression by RNA-seq

Increased expression (226):
PTPRH, CCL5, UCP3, AIFM3, CSTL1, DSG3, PQBP1, MEI1, OLFM4, FNDC7, OR10A2, FOXA2, SCGB3A1, SYCP2, P2RY4, GRHL3, SLC6A2, SLC46A3, HEATR9, BSND, EGFL6, NANOS3, SSTR3, HCST, CD164L2,
FAM9B, SMCO2, RHOJ, MAFA, FXYD3, WFDC13, CD22, ABRA, GGN, HES2, TNFSF4, HMX2, LCN10, CD68, CRH, SMC1B, HIPK4, BMP3, MYO16, GALR2, C21orf140, LANCL3, CIMAP1C, LINGO3, PNLIPRP1,
ADGRG3, RHCG, DUSP9, ELOVL3, FMO2, MUSTN1, IGSF23, MISP3, GGTA1, H3C1, H2BK1, OOSP4B, H3C13, SMIM31, ACP4, CFAP299, DUSP29, BRME1, EPOP, WDR64, TSPAN8, TBX10, TLR7, OR2AT4, PSAPL1,
FCGR2A, IL31RA, AKR1D1, DRC11L, IRF8, CLDN2, MC1R, FAM186B, SLC12A5, C15orf62, CSAG3, ZAR1L, PABPC1L2B, VCX3B, PPM1M, ARMS2, NPFF, PIWIL1, DMP1, AHSG, TFAP2A, SLC6A17, CD53, TMED6, PCDHGA4,
IFNL4, SFRP5, GTF2A1L, TTC16, DGCR6, PF4, GPR149, SPTBN4, MYF6, GNA15, KCNN4, CLIC5, LCT, HSD17B13, CYP2C18, CRYBA1, TF, KCNA5, GAS2L2, WNT10B, ADAM12, WNT4, SLC17A6, MZB1, NLRP14,
NAT2, ADAP1, C1orf105, ZC3H12D, COL9A2, TMEM31, INCA1, TMPPE, RIBC2, GSC2, SLC25A34, ART4, LRRC36, KIF4B, TOPAZ1, AURKC, ARGFX, ABHD1, FGF18, CETP, ZMYND15, TMEM86B, PLA2G4E, CYP3A43, SLX1B,
ROM1, PCDHGB4, DES, LPAR6, ZNF365, SP100, APOH, TTBK1, AMER2, PADI4, IER5L, LAMP5, SLFN5, HLA-A, TERF2IP, MRPS15, ADGRA2, TSPAN10, LAGE3, TCEANC, MRPL15, ALG11, YPEL5, ZZZ3, SAMTOR,
PYGO2, LIX1L, ARMCX4, MPPED2, TAPBP, NDUFB10, LIPG, ZNF383, UROD, RFTN1, MALL, OGG1, ZNF212, NDUFAF1, RBM27, ROBO1, CALHM2, OR1F1, GJA1, BCL9, AKAP12, ISM1, USP7, SH2D4B, DLEC1,
MBD1, AKAP5, TRIM69, CCL2, CNRIP1, GNMT, NUTM2E, MEX3B, SFRP4, TENT5A, SETBP1, ZNF778, SCMH1, BRD3, PACSIN1, JPH1, TAF11, VTA1, PSIP1, HINT2, POR, EIF2A, SLC26A6, TCEAL5, FAM117A,
OTOGL

Decreased expression (107):
F2RL1 CHRNA5 FLT3 PITPNM2 LENG9 COL28A1 CCDC18 SPMAP2L PLET1 HCN3 FLT3LG ACSM1 PI15 IGFL4 BATF2 MMP28 KCNIP3 WDR5B PSD4 PADI2 SLC23A1 ZBTB42 SFN DAND5 ABCA12
PITX3 FAM186A TMEM179 GDPD4 ZNF524 YPEL4 CRACDL RBPJL MPC1 SPACDR SPDYE10 SMPD3 CALR3 ENTPD2 PIH1D2 NTF4 CCR9 GCSAM PMP22 SPATC1 VSIG1 CREG2 HAS2 ATL3 EXOSC3
FRRS1L RELB ZFYVE28 ZNF485 HTR2B FAAH SHANK1 DMKN MED19 RFX4 FAF2 DDX25 GGPS1 PPP1R11 TWF1 NAA15 RARRES1 PSMD14 ATP4A C1orf216 GAS1 PDCL2 KCNJ4 MAP2K4 CR1L
SPA17 GSTA4 SLC25A13 VWA8 CCDC28A FAM20B NFX1 BPTF SMARCD3 TEC BRD10 RSPRY1 HSPG2 MMP2 TAOK1 ATP13A3 PPP2R5C BTN3A1 UQCC3 SF3A1 ZNF670 ZNF584 CYBA IVD MMP14
MTHFD1L WWOX ZNF782 REC8 EPM2A BAG4 FRYL

Gene set: TMED5
transmembrane emp24 protein transport domain containing 5.  (NCBI Entrez Gene Database, 50999)
